# CRCGN017_MCF10A.TP53.M_24H:P20

Organism: Homo sapiens
Source: Harmonizome dataset Carcinogenome Chemical Perturbation Carcinogenicity Signatures
Set type: small molecule perturbation
Association: gene-small molecule perturbation associations by differential expression of gene following small molecule perturbation
Measurement: gene expression by L1000 assay

n-(2-bromo-2-ethylbutanoyl)urea 33.07 um perturbation at 24 h in MCF10A.TP53.M (Carcinogenome)

Increased expression (16):
SPAG4 KLHL21 SUV39H1 AGR2 MAPKAPK5 KDM5A ACAA1 PKIG CGRRF1 TAF5 LYN LEMD3 KAT6B AGPAT5 ARID5B MMP1

Decreased expression (9):
CDC20, POLR2I, TBCB, HEATR1, SLC7A5, MSN, DCTD, STK25, MAPKAPK3
